# Mog Ko Tregs Versus GSE79124 1

Organism: Mus musculus
Source: Enrichr library RNAseq Automatic GEO Signatures Mouse
Set type: genes differentially expressed between conditions of a GEO RNA-seq study

Up-regulated or higher (250):
Pim1 Rbbp6 Mbd1 Synj2bp Eps15 Golga5 Yipf5 Bap1 Thoc2 Nid2 Zfp706 Uhmk1 Sppl2b Ms4a6b Atp10d Brd7 Cdipt Sdha Dtwd2 Acot9 Hadh Hip1r Cmtm6 Mt1 Pttg1
Atp9b Nasp Arel1 B3gnt2 Traf3ip2 Sptan1 Irf9 Rmc1 Cherp Gcnt1 Carinh Timp2 Pdcd6ip Tmod3 Oard1 Tm9sf2 Fgfr1op2 Hvcn1 Nsmce4a RP23-417L14.6 Serinc5 Cab39l Cap1 Nfic Cd33
Paf1 Tbc1d10c Hapstr1 Eif4g1 Bcor Rnh1 Cacul1 Tmem208 BC031181 Pkp3 Clip1 Traf2 Nme1 Hbp1 Pkn1 Timp3 Smad2 Capg Ubfd1 Jmjd6 Ppp3cc Mlf2 Pitpnb Myom2 Irgm2
Slc44a2 Aopep Psmd4 Yipf4 Usp22 Tsnax Ramac Etfa Nktr Il16 Phf1 Rorc Abca3 Hspa1b Gsdmd Arhgap17 Arf3 Bin1 Spg21 Tradd H4c1 Cep192 Mcts1 Msn Atg16l1
Arhgef7 Spic Nsmce2 Gm6548 Ly9 Rtl8b Atp5mg Sh3glb1 Adam8 Phgdh Dnaaf5 Naxe Slfn8 Sla2 Emc9 Tmem72 Fuca1 Ogdh Ppm1f Ddx5 Srebf2 Gm14296 Wsb1 Got2 Prpf18
Sharpin Ndufa10 Commd4 Cnp Tollip 2310011J03Rik Pcgf1 Cxcr6 Lztfl1 Csk Flt3l Rftn1 Uhrf2 Aasdhppt Rnasek Mapkapk2 H1f2 Nudc Zfand6 Mdfic Naga Senp3 Ubxn4 Ttf1 Rsf1
Vrk1 Cmpk1 Exosc5 Tcof1 Tdrd3 Capza1 Btbd19 Icos Ripor1 Prkab1 H2bc4 Deaf1 Ncstn Slfn10 Wdfy1 Nxt1 Manf Ifi47 Aldoa Hspa1a Arih2 Sgk1 Hipk2 Ddx3y Atad1
Selenoh Mzt1 Rab5c Tmed5 Rpl10a-ps1 Sit1 Tmem134 Snrpe Oga Poli Ubac2 Ap1s1 Txnl4a Nfatc1 Tmem80 Egln2 Gmds Mcm6 Suox Cdk12 Tmem265 Ambra1 Nfe2l2 Nfkbid Tfip11
Cd7 Aplp1 Ergic2 9930111J21Rik2 Akirin1 Elavl1 Capn7 Tpst2 Trib2 Dnah8 Tprkb Gps2 Rtf2 BC005537 Washc5 Slamf1 Dnttip2 F2r Pex2 Hnrnpa1 Fam177a Glrx Ywhaz Stk16 Ifi208
Gbp2 Acp4 Cfdp1 Pten Ddx42 Stx6 Crbn Pnrc2 Srsf11 Hopx Wdr37 Plekhg2 Msrb3 Elovl1 Eef2 N4bp2 Snrpd1 Samm50 Wdr44 Khdc4 Resf1 Polr2g Abca7 Asb2 Napa

Down-regulated or lower (250):
Caap1 Mrps18a Phf11c Chd2 Edem1 Cdc27 Psmb7 Nme2 Zhx2 Smarca4 Zfp410 Ctdsp2 Becn1 Srsf9 Rnf138 Crlf2 Nfkb1 Igkc Ddb2 Rsrc2 Fbxo11 Trim5 Gm5697 Ehmt2 Npepl1
Sntb1 Enpp1 Drosha Tbc1d30 Vmn1r65 Bscl2 Ankrd11 Bet1l Foxj2 Slc9a1 Homez Usp33 Adi1 Tnfrsf13b Zranb2 Matr3 Nup210 Neu3 Thoc7 Tuba1a Banf1 Kdm5b Rnf213 Srrt Aspm
Rnf146 Ccs Cisd2 Cenpl Tmem184c Nelfb MARC2 Gmfb Smu1 Sv2c Fsbp Pbrm1 Nrp1 Nsmce1 Pigo Ppp4r3b Cdkn2d Otud6b Fam20b Chsy1 Slc17a5 Tenm1 Hecw2 Zbtb1 Dctn4
Nisch Elk4 Srp54a Skil Ago2 Prokr2 Adam9 Topbp1 Trim39 Rbl2 Rnf43 Gpat4 Tbpl1 Polr3c Prmt2ip Sesn3 Adam10 Ppp6r3 Ankle2 Csnk2a1 Clptm1l P4hb Ska2 Mier2 Bbx
Ganab Ufsp2 Rpa2 Arfip1 Ttc13 Prkar2a Phc2 ADSS Tpra1 Tcf7 Kri1 Adgrl1 Zdhhc5 Hacd3 Slc50a1 Tnrc6c Rnaseh2c Abhd5 Spin1 4930512M02Rik Ube2w Arid5b Slc1a5 Pigq Fem1b
Cd274 Yipf1 Gm28043 Man1b1 Gpatch2l Atxn7 Tulp4 Ttn Nploc4 Herc4 Adora2a Mbnl1 Otulin Rtn3 Gtf2i Celf1 Slc60a1 Ube2l6 Zmiz2 Maea Adam19 Gapvd1 Hmgcr Zscan26 Tmem9b
Dennd1b Ets1 St3gal2 Echdc1 Ltn1 Ptpn22 Srsf10 Unc119b Glg1 Efhd2 Sgpl1 Scin Relb Impa1 Pih1d1 Plxnc1 Emc2 Mfng Adar Pisd-ps1 Trim59 Cep95 Sorl1 Gemin2 Emc6
Asah1 Hjurp Tab2 Zmpste24 Ndfip2 Anapc2 Agfg1 Clcn3 Ankhd1 Bfar Fam78a Zfp646 Cerk Baiap3 Fkbp15 Thsd7b Hsd17b8 Czib Abhd8 Racgap1 Fez2 Cd99l2 Zfp952 Usp18 Zfp91
Hint1 Map7d1 Gars1 Ilk Ppp2r5e Alkbh1 Glb1 Galnt1 Gm37601 Chtop Clcc1 Srp54b Nfkbiz Egr1 Plbd2 Nae1 Crtc2 Fam149b Sidt1 Larp7 Grina Spg11 Ip6k1 Gps1 Trak1
Usp24 Lrrc58 S1pr2 Wwp1 Atg4d Rgp1 Lyset Snx18 Ralgapb Cdc23 Exoc5 Grsf1 Sir2l1 Fam13b Notch1 Ppp1r15b Myo9b Aox1 Ndufc2 Ppp2r5d Kctd18 Eif3c Ppp3r1 Arhgap15 Clk4

Study: GSE79124
